Upar ly similarity family protein, PMC6127192 (Table1)
Homo sapiens, Enrichr library Table Mining of CRISPR Studies

Study: PMC6127192
Set type: hits from tables of published CRISPR screens

Genes (10):
GML CD59 PSCA LYPD1 LY6G6D LY6D LYPD2 LY6K LY6H GPIHBP1
